Eplerenone_SW 900
Homo sapiens, Harmonizome dataset Tahoe Therapeutics Tahoe 100M Perturbation Atlas

Eplerenone perturbation in SW 900 cell line (Tahoe Therapeutics)

Set type: drug perturbation
Association: gene-drug perturbation associations by differential expression of gene following drug perturbation
Measurement: gene expression by RNA-seq

Increased expression (100):
NAMPT, FTH1, PRRC2C, NPM1, PABPC1, B2M, P4HB, HIF1A, VEGFA, GOLGA4, RBPJ, TMEM156, OSMR, CALR, SMOX, SUCO, ACBD3, CENPF, COPA, CANX, FNDC3B, SPTBN1, P4HA1, DOCK5, CD44,
TPM3, CAB39, FNBP1, TXNRD1, HSP90B1, BNIP3, RB1CC1, ZNF292, KTN1, SMAD3, TM9SF3, MYH9, TPR, HELZ, MCTP2, RICTOR, CALU, GPCPD1, UBR5, TENT2, MAP4K4, RNF145, PRPF8, TXNIP, SPAG9,
KLHL5, ETNK1, ARHGEF12, MKI67, TMEM165, B4GALT5, NEK7, DHX9, PTMA, EYA1, UBA6, NUP58, FAT1, HUWE1, APP, EEF2, PLOD2, KMT2E, OGA, GOLPH3, NAP1L1, UBE2K, AHR, KCNK1, EXT1,
SOD2, SLC2A1, WDR45B, DCBLD2, KDM2A, TFG, ELL2, CDC73, ITGB1, MARCHF6, ITGA2, RBM39, ZFR, SRPK2, SF3B1, KIF5B, ETV6, PTPN14, CLTC, AKAP9, PJA2, WDR26, TMED9, FAM13A, PELO

Decreased expression (100):
- NRG1 (neuregulin 1)
- HMGA2 (high mobility group AT-hook 2)
- FN1 (fibronectin 1)
- VCL (vinculin)
- INTS6 (integrator complex subunit 6)
- TMSB10 (thymosin beta 10)
- TPT1 (tumor protein, translationally-controlled 1)
- AEBP2 (AE binding protein 2)
- ASPH (aspartate beta-hydroxylase)
- CYP1B1 (cytochrome P450 family 1 subfamily B member 1)
- KCNMA1 (potassium calcium-activated channel subfamily M alpha 1)
- FTL (ferritin light chain)
- RAI14 (retinoic acid induced 14)
- SLC5A3 (solute carrier family 5 member 3)
- LRRC23 (leucine rich repeat containing 23)
- PLCB1 (phospholipase C beta 1)
- HLA-B (major histocompatibility complex, class I, B)
- MRPS6 (mitochondrial ribosomal protein S6)
- LIMCH1 (LIM and calponin homology domains 1)
- IER3 (immediate early response 3)
- SQSTM1 (sequestosome 1)
- DNAH5 (dynein axonemal heavy chain 5)
- ZSWIM6 (zinc finger SWIM-type containing 6)
- SLC35F3 (solute carrier family 35 member F3)
- TENM4 (teneurin transmembrane protein 4)
- ACTG1 (actin gamma 1)
- SYT1 (synaptotagmin 1)
- SOX4 (SRY-box transcription factor 4)
- PALLD (palladin, cytoskeletal associated protein)
- IFI27 (interferon alpha inducible protein 27)
- HSPA5 (heat shock protein family A (Hsp70) member 5)
- TTC28 (tetratricopeptide repeat domain 28)
- CCDC138 (coiled-coil domain containing 138)
- AHRR (aryl hydrocarbon receptor repressor)
- EGR1 (early growth response 1)
- ERRFI1 (ERBB receptor feedback inhibitor 1)
- SERPINE2 (serpin family E member 2)
- ZC3HAV1 (zinc finger CCCH-type containing, antiviral 1)
- SEMA4A (semaphorin 4A)
- MYOF (myoferlin)
- IGFBP5 (insulin like growth factor binding protein 5)
- PRH1 (proline rich protein HaeIII subfamily 1)
- KCNQ5 (potassium voltage-gated channel subfamily Q member 5)
- SLC38A2 (solute carrier family 38 member 2)
- IMMP2L (inner mitochondrial membrane peptidase subunit 2)
- BICD1 (BICD cargo adaptor 1)
- TGFB1 (transforming growth factor beta 1)
- TUFT1 (tuftelin 1)
- WSB1 (WD repeat and SOCS box containing 1)
- GRB10 (growth factor receptor bound protein 10)
- SFRP1 (secreted frizzled related protein 1)
- DPYD (dihydropyrimidine dehydrogenase)
- NABP1 (nucleic acid binding protein 1)
- SOX5 (SRY-box transcription factor 5)
- PRKCA (protein kinase C alpha)
- LOC102724023 (glutamine amidotransferase class 1 domain containing 3B)
- RPL38 (ribosomal protein L38)
- STC2 (stanniocalcin 2)
- NBEA (neurobeachin)
- IFI6 (interferon alpha inducible protein 6)
- CLIP2 (CAP-Gly domain containing linker protein 2)
- GPC6 (glypican 6)
- CNIH3 (cornichon family AMPA receptor auxiliary protein 3)
- POU2F2 (POU class 2 homeobox 2)
- LY6E (lymphocyte antigen 6 family member E)
- RPS29 (ribosomal protein S29)
- LRMDA (leucine rich melanocyte differentiation associated)
- CUX1 (cut like homeobox 1)
- PDLIM5 (PDZ and LIM domain 5)
- HSPH1 (heat shock protein family H (Hsp110) member 1)
- MBD5 (methyl-CpG binding domain protein 5)
- RABGEF1 (RAB guanine nucleotide exchange factor 1)
- FBN1 (fibrillin 1)
- RPL31 (ribosomal protein L31)
- SEMA5A (semaphorin 5A)
- PCNX4 (pecanex 4)
- FHIT (fragile histidine triad diadenosine triphosphatase)
- CADM1 (cell adhesion molecule 1)
- FERMT2 (FERM domain containing kindlin 2)
- SHC3 (SHC adaptor protein 3)
- PTPRD (protein tyrosine phosphatase receptor type D)
- EFCAB13 (EF-hand calcium binding domain 13)
- RPL35A (ribosomal protein L35a)
- UBASH3B (ubiquitin associated and SH3 domain containing B)
- ITGA1 (integrin subunit alpha 1)
- SCD (stearoyl-CoA desaturase)
- SPDYA (speedy/RINGO cell cycle regulator family member A)
- SUPT3H (SPT3 homolog, SAGA and STAGA complex component)
- LOX (lysyl oxidase)
- ACOXL (acyl-CoA oxidase like)
- RAD51B (RAD51 paralog B)
- UGDH (UDP-glucose 6-dehydrogenase)
- MCL1 (MCL1 apoptosis regulator, BCL2 family member)
- RABGAP1L (RAB GTPase activating protein 1 like)
- HOMER1 (homer scaffold protein 1)
- LINGO2 (leucine rich repeat and Ig domain containing 2)
- EIF4G3 (eukaryotic translation initiation factor 4 gamma 3)
- ZFP36L1 (ZFP36 like 1 zinc finger CCCH-type)
- NPAS1 (neuronal PAS domain protein 1)
- GPATCH2L (G-patch domain containing 2 like)
